Alpelisib_HepG2/C3A
Homo sapiens, Harmonizome dataset Tahoe Therapeutics Tahoe 100M Perturbation Atlas

Alpelisib perturbation in HepG2/C3A cell line (Tahoe Therapeutics)

Set type: drug perturbation
Association: gene-drug perturbation associations by differential expression of gene following drug perturbation
Measurement: gene expression by RNA-seq

Increased expression (100):
FN1, DSPP, SAMD4A, SERPINA3, PLCB1, SVIL, ENO1, GPC6, PLOD2, SPTBN1, FAM107B, IGFBP1, AKAP12, PDLIM5, FAT1, PEG3, HIVEP2, TF, SLC38A2, APLP2, EXT1, FOXP1, DST, HSP90AB1, ATXN1,
PAWR, LRMDA, CRIM1, ITGAV, ANKRD1, MBNL2, FNDC3B, ITGA2, TRIO, ZBTB20, C3, DOCK4, VCL, EHBP1, NEDD9, MYH9, AFF1, RALGAPA2, CANX, KYNU, CTSB, MAML2, LCOR, RERE, GBE1,
SMAD3, DNAH17, EEF1A1, MBNL1, SORL1, LPP, LMCD1, TPM4, HNRNPA2B1, LIMS1, SYNE1, IGF2BP2, GK, SEPTIN9, TNS3, DCBLD2, AGAP1, P4HB, PTPRK, SLC20A2, GCLC, TNS1, CEMIP2, ITGB1, CRY1,
MACF1, IMMP2L, KIAA1217, SRGAP1, HSP90B1, ENAH, DSTN, ASPH, P4HA1, ASAP2, GPAM, PCBP2, ABTB2, RASA2, CMIP, JMJD1C, BPTF, AFDN, UBR4, FRMD5, AHR, SESTD1, CTNNA1, RPS8, TPM1

Decreased expression (100):
- IGF2 (insulin like growth factor 2)
- MT2A (metallothionein 2A)
- TIMP1 (TIMP metallopeptidase inhibitor 1)
- RPL35A (ribosomal protein L35a)
- FTL (ferritin light chain)
- TMSB10 (thymosin beta 10)
- SERPINE1 (serpin family E member 1)
- RPS19 (ribosomal protein S19)
- GPC3 (glypican 3)
- APOA2 (apolipoprotein A2)
- RPS24 (ribosomal protein S24)
- ACSL4 (acyl-CoA synthetase long chain family member 4)
- TRIM26 (tripartite motif containing 26)
- TPT1 (tumor protein, translationally-controlled 1)
- APOE (apolipoprotein E)
- RBM25 (RNA binding motif protein 25)
- GNAS (GNAS complex locus)
- ELL2 (elongation factor for RNA polymerase II 2)
- PDGFB (platelet derived growth factor subunit B)
- VPS54 (VPS54 subunit of GARP complex)
- MT1X (metallothionein 1X)
- NPR2 (natriuretic peptide receptor 2)
- ACSL3 (acyl-CoA synthetase long chain family member 3)
- NDRG1 (N-myc downstream regulated 1)
- ERRFI1 (ERBB receptor feedback inhibitor 1)
- SERPINA1 (serpin family A member 1)
- RPLP1 (ribosomal protein lateral stalk subunit P1)
- ZNF292 (zinc finger protein 292)
- RPL4 (ribosomal protein L4)
- MXI1 (MAX interactor 1, dimerization protein)
- ITIH2 (inter-alpha-trypsin inhibitor heavy chain 2)
- CST3 (cystatin C)
- EIF1 (eukaryotic translation initiation factor 1)
- LUC7L3 (LUC7 like 3 pre-mRNA splicing factor)
- RPL31 (ribosomal protein L31)
- TFRC (transferrin receptor)
- CRLS1 (cardiolipin synthase 1)
- SLC6A14 (solute carrier family 6 member 14)
- RPL32 (ribosomal protein L32)
- NPEPPS (aminopeptidase puromycin sensitive)
- BHLHE40 (basic helix-loop-helix family member e40)
- WDR45B (WD repeat domain 45B)
- CAMK2N1 (calcium/calmodulin dependent protein kinase II inhibitor 1)
- CEP95 (centrosomal protein 95)
- EML4 (EMAP like 4)
- RPL28 (ribosomal protein L28)
- HNRNPH1 (heterogeneous nuclear ribonucleoprotein H1)
- CCNL1 (cyclin L1)
- FBF1 (Fas binding factor 1)
- LYZ (lysozyme)
- APOH (apolipoprotein H)
- TUT4 (terminal uridylyl transferase 4)
- SDC4 (syndecan 4)
- PNISR (PNN interacting serine and arginine rich protein)
- RPL36A (ribosomal protein L36a)
- HIF1A (hypoxia inducible factor 1 subunit alpha)
- MAP4K3 (mitogen-activated protein kinase kinase kinase kinase 3)
- DDX18 (DEAD-box helicase 18)
- DNAJB1 (DnaJ heat shock protein family (Hsp40) member B1)
- ZNF518A (zinc finger protein 518A)
- UBB (ubiquitin B)
- NEK7 (NIMA related kinase 7)
- RPLP2 (ribosomal protein lateral stalk subunit P2)
- AGXT (alanine--glyoxylate aminotransferase)
- MALT1 (MALT1 paracaspase)
- RPS4X (ribosomal protein S4 X-linked)
- PPIG (peptidylprolyl isomerase G)
- KDM7A (lysine demethylase 7A)
- ICAM1 (intercellular adhesion molecule 1)
- RPL38 (ribosomal protein L38)
- GDF15 (growth differentiation factor 15)
- MBNL3 (muscleblind like splicing regulator 3)
- NUCKS1 (nuclear casein kinase and cyclin dependent kinase substrate 1)
- IER3 (immediate early response 3)
- RNF145 (ring finger protein 145)
- ARHGAP5 (Rho GTPase activating protein 5)
- CHCHD2 (coiled-coil-helix-coiled-coil-helix domain containing 2)
- PDPK1 (3-phosphoinositide dependent protein kinase 1)
- RPS5 (ribosomal protein S5)
- TCEA2 (transcription elongation factor A2)
- HNRNPD (heterogeneous nuclear ribonucleoprotein D)
- RPL34 (ribosomal protein L34)
- TFPI (tissue factor pathway inhibitor)
- PDS5B (PDS5 cohesin associated factor B)
- KDM5B (lysine demethylase 5B)
- LCN2 (lipocalin 2)
- RPL22 (ribosomal protein L22)
- CNOT6L (CCR4-NOT transcription complex subunit 6 like)
- MKI67 (marker of proliferation Ki-67)
- LLGL2 (LLGL scribble cell polarity complex component 2)
- METTL9 (methyltransferase 9, His-X-His N1(pi)-histidine)
- FOXK2 (forkhead box K2)
- ANGPTL8 (angiopoietin like 8)
- LMBRD1 (LMBR1 domain containing 1)
- LAPTM4B (lysosomal protein transmembrane 4 beta)
- BPIFB2 (BPI fold containing family B member 2)
- CRLF1 (cytokine receptor like factor 1)
- HS2ST1 (heparan sulfate 2-O-sulfotransferase 1)
- ARF1 (ARF GTPase 1)
- TMEM51 (transmembrane protein 51)
